# Lymphocytic choriomeningitis virus (strain Armstrong)_mouse_spleen_GDS4556_microbe:101

Organism: Mus musculus
Source: Enrichr library Microbe Perturbations from GEO
Set type: genes differentially expressed after infection
Resource: http://www.ncbi.nlm.nih.gov/geo/

Up-regulated or higher (241):
Coro2b, Try5, Igkv4-55, S1pr2, Mir703, Hspa2, Gadd45b, Havcr1, Ighv14-2, Mgp, Nxpe5, Pon3, Clec4e, Igkv10-96, S100a4, Slit2, Ighg3, Scarna8, Arhgap8, Fah, Igk-V1, C1ql2, Tbx21, Cela2a, Cd200r4,
Tnfrsf17, Tff2, Pop5, Ccdc92, Pdia2, Amy2a4, Hmces, Fos, Dnajb1, Gcsam, Cpeb2, Rnase1, Sh2b2, Borcs8, Tsc22d3, Aicda, Ccn2, Ighv1-26, Smagp, Foxo6, Pdk4, Thbs2, Igk-V28, Hmox1, Hpgds,
Igkv4-80, Icos, Ctrb1, Oosp1, Il21, Slpi, Kcnj10, Igkj1, Prxl2b, Sostdc1, Col8a1, Gzmk, Bcl6, Mybl1, Scimp, Ttc39c, Tox, Nt5e, Egln3, Ehd3, Try4, Plau, Adamts1, Trerf1, Pla2g1b,
Slc25a19, Gm3893, Cep55, Reg1, Igkv4-91, Mir677, Cacna1h, Gpnmb, Syt11, Snord15b, Cst7, Igkv6-23, Siah2, Rsph1, Ctrl, Pafah1b3, Tspan10, Rassf6, Gp2, Rnf128, Cfh, Klhl6, Fcamr, Sh2d1a, Csn2,
Raet1e, Sdcbp2, Nr1h3, Clps, Bhlha15, Snora7a, Igkv5-43, Cdc14b, Fas, Snord35b, Hpse, Lmo7, Batf, Ctla4, Ninj1, Folh1, Gem, Cxcr4, Nek6, Pdcd1, Serpini2, Sdc1, Sec61b, Atp6v0d2, Lilrb4b,
Snord47, Snord33, Rpl13a, Prss2, Snord3a, Cpa2, Amy2a5, Snora24, Tnfsf9, Snord73b, Hspa1b, Ccl3, Rgs1, Prdx4, Cpa1, Serpine1, Chst2, Cyp21a1, Snora70, Neil1, Zg16, Pycr1, Igkc, Ildr1, Gm3892,
Rgs13, Ada, Nuggc, Polr2g, Ighm, Cel, Dmbt1, Sycn, Cd5l, Ankrd37, Usp2, Kcns1, Ms4a6d, Gimap7, Snord38a, Ndufa1, Galnt3, Fmod, Il1b, Scarna17, Igh-VX24, LOC435333, Tigit, Bcat1, Gpr68,
4930578G10Rik, Herpud1, Phf19, Lgals3, Rab20, Gm5409, Gzmb, Hsph1, Stau2, Tox2, A2m, Cpb1, H1f10, LOC637260, 5730408K05Rik, Enpp1, Bag3, V165-D-J-C mu, Grem1, Btnl2, Eaf2, Ighv1-53, Il18r1, Mmp2, Cela1,
Map3k9, Rbm4b, Crlf1, Pnliprp1, Tnfsf8, Il1r2, Cela3b, Cobl, Gm14403, Igkv6-15, Rab39b, Slc41a2, Ccnq, Try10, Ndc1, Pnliprp2, Igkv8-30, Fabp5, Nr1d1, Jchain, Snora3, Cxcr3, Prss3b, Igkv6-20, Gm21953,
Ca13, Igkv4-68, Slc7a8, Atp5f1e, Ms4a7, Zdhhc2, Snord3b4, Tmem38b, Pnlip, Cryz, Snord87, Snord52, Ccn1, Basp1, Igkv4-59, Sertad4

Down-regulated or lower (359):
Inhca, 1700091H14Rik, Pou2af2, 2610042L04Rik, 4930555G01Rik, 9330175E14Rik, 9530009G21Rik, Abcd2, Abcg2, Abcg4, Abi3bp, Ace, Ache, Acsl1, Adamtsl2, Adgrl4, Adipoq, Agtr1a, Ahsp, Alas2, Aldh1a1, Alox12, Angpt2, Ank1, Aplnr,
Aqp1, Aqp9, Atp1b1, BC094916, BC147527, Bpgm, Btnl10, C6, Ca3, Ccdc80, Cd163, Cd209b, Cd209d, Cd36, Cdo1, Cdr2, Ceacam2, Cemip, Ces1d, Cfd, Chac2, Chpt1, Cidec, Clca1, Cldn13,
Cmas, Cmpk2, Coch, Cox11, Cpeb4, Ctse, Cxcl12, Cxcl13, Cyp2e1, Pramel48, D830030K20Rik, Ddx60, Dennd2c, Dhrs11, Dhx58, Dlg2, Dmtn, Dnajb3, Dsc2, Ear12, Efemp1, Egflam, Eif2ak2, Enpp2, Epb42,
Epor, Eps8l1, Ermap, Esm1, F13a1, F2rl2, F930017D23Rik, Fabp4, Fabp7, Fam220a, Fech, Fhdc1, Fn3k, Fn3krp, Fpr1, G530011O06Rik, G530012D18Rik, Gabra3, Gabrq, Gch1, Gclm, Gda, Gdf6, Ghr, Glb1l2,
Gm10021, Gm10340, Gm10375, Gm10406, Gm10409, Gm10413, Gm10670, Msantd5f6, Gm14819, Potefam3a, Gm16367, Gm20747, Gm20806, Gm20809, Gm20815, Gm20831, Gm20852, Gm20854, Gm20865, Gm20877, Gm20917, Gm2237, Btbd35f2, Btbd35f5, Btbd35f12,
Gm2888, Gm3002, Gm3020, Gm3173, Gm3264, Gm3373, Gm3500, Gm3558, Gm3636, Gm3696, Vmn1r246, Gm4956, Gm5458, Gm5796, Gm5797, Gm8050, Gm8159, GMCL1L, Gp5, Gp9, Gpd1, Gsta3, Gulp1, Gypa, Gzma,
H2-T24, Hemgn, Herc6, Hp, Ifit3b, Ifi27l2a, Ifi44, Ifit1, Ifit3, Igfbp5, Il13ra2, Il22ra2, Il5ra, Irf7, Isg15, Isg20, Itih5, Kazald1, Kcnj16, Kel, Klra14-ps, Klra19, Klra20, Klra22, Klra3,
Klra4, Klra5, Klra6, Klrb1c, Klrb1f, Klri2, LOC100048884, Lrat, Lrrc39, Lrrc4c, Ly6i, Mageb16-ps1, Marco, Mcoln3, Me1, Mfsd2b, Mir680-1, Mir680-2, Mir687, Mis18bp1, Mme, Mmrn1, Ifi211, G6B, Mpp1,
Mup6, Mup7, Mx1, Mx2, Myct1, Mylk3, Ncr1, Ndn, Nfe2, Nnat, Nqo1, Ear1, Nt5c3, Nxpe2, Oas1a, Oas1b, Oas2, Oas3, Oasl2, Ogn, Or8k24, Or14j6, Or4k36, Or10ak16, Or10ak11,
Or10ak12, Or2y11, Or2ak5, Or13a26, Or51a25, P2rx1, Pcdh18, Pcolce2, Pcx, Pde5a, Pdzk1ip1, Pf4, Pheta2, Phf11c, Pip5k1b, Pkhd1l1, Plppr5, Pon1, Ppbp, Prkar2b, Prnd, Prxl2a, Ifi208, Ifi213, Rapgef4,
Reck, Retn, Retnla, Rhag, Rhd, Rnf213, Rsad2, Rtp4, Sly, Scn7a, Scrn3, Serpina1b, Serpina3c, Serpina3n, Serpinb10, Siglec1, Siglech, Slc14a1, Slc16a10, Slc22a23, Slc25a21, Slc43a1, Slc4a1, Slc6a9, Slfn5,
Snca, Snord115, Snord116, Sowaha, Sox6, Speer4d, Speer8-ps1, Spta1, Sptb, Srpx, Srsy, Ssty2, Ssxb9, St3gal5, Stmn2, Stxbp4, Trgv1, Trgv4, Trgv6, Tet1, Tfdp2, Tfrc, Thbs4, Thrsp, Timd4,
Tlcd1, Tlr7, Tmod1, Trgv2, Trim10, Trim30b, Trim30d, Trim58, Tsga13, Tspan33, Tspan8, Tspo2, Ube2l6, Ube2o, Upk3b, Uros, Usp18, Vmn1r-ps103, Vmn1r-ps79, Vmn1r112, Vmn1r114, Vmn1r118, Vmn1r127, Vmn1r132, Vmn1r139,
Vmn1r142, Vmn1r143, Vmn1r148, Vmn1r149, Vmn1r151, Vmn1r152, Vmn1r155, Vmn1r157, Vmn1r158, Vmn1r165, Vmn1r179, Vmn1r191, Vmn1r196, Vmn1r2, Vmn1r207, Vmn1r213, Vmn1r223, Vmn1r93, Vmn2r30, Vmn2r33, Vmn2r34, Vmn2r35, Vmn2r37, Vmn2r42, Vmn2r48,
Vmn2r51, Vmn2r84, Vmn2r85, Vsig4, Xaf1, Xlr, Ypel4, Zbtb16, Zc3h12c

Study: GDS4556
